# SYK DRUGINHIBITION HUMAN GSE43510 SAMPLE 2019

Organism: Homo sapiens
Source: KEA3, kinase perturbations GEO library
Content: genes that change after a single kinase is perturbed (GEO study)

Genes (273):
ADAM19, AK4, AKNA, ALG14, AMIGO2, APOBEC3G, ARHGEF3, ASB2, ASPH, ASZ1, B3GNT7, BAG3, BCL11A, BEND3, BHLHE40, BPNT1, BTLA, BYSL, C11orf24, C12orf75, CBFA2T3, CCDC110, CCDC138, CCDC86, CCR6,
CD180, CD19, CD22, CD48, CD53, CD63, CD72, CDC42EP3, CELF2, CENPV, CHCHD10, CHI3L2, CMAHP, CMPK2, CNN2, COL24A1, CORO1A, CORO1C, CPEB4, CPNE5, CREM, CSK, CTSH, CTSZ, CUX2,
CYB561A3, DBN1, DDIT4, DDN, DIAPH1, DNAJC17, DOK3, DTX4, DUSP5, EGR2, EGR3, EMP3, ENO2, EPS15L1, FAM107B, FCGR2B, FCRL4, FCRL5, FCRLA, FCRLB, FKBP4, GALNT3, GCNT1, GEMIN5, GEMIN6,
GM2A, GPATCH4, GPCPD1, GPR18, GPR34, GPR65, GPR82, GRPEL1, HES1, HHEX, HLA-DOB, HLA-DPA1, HLA-DQA1, HLA-DQB1, HMCES, HOMER3, HOXA7, HPDL, HPSE, HS2ST1, HSPA2, HSPA5, HTR3A, HVCN1, ICAM2,
ID1, ID3, IFI30, IGSF6, IL12RB1, IL40, INPP5F, IPO4, IRAG2, ISOC2, ITGA4, ITGAL, ITGB7, JAZF1, KBTBD8, KCNJ2, KCNK12, KIF3B, KLF13, KMO, KYNU, LCK, LCP1, LGALSL, LIMA1,
LINC02909, LMO2, LPXN, LRP8, LRRC41, LRRK1, LRRK2, LRRN3, LTA, LTBP1, LYAR, LYL1, LYPD6B, LYSMD2, MACC1, MANF, MAP2K6, MAPK13, MAST3, MCOLN2, MEST, MGLL, MIOS, MIR17, MIR29C,
MLLT11, MPEG1, MRTO4, MS4A1, MYBBP1A, MYO1G, NAPSA, NAPSB, NCKAP1L, NEK6, NIFK, NLRP4, NOP16, NSD1, PA2G4, PAG1, PAK1IP1, PDE9A, PDIA6, PHACTR1, PHF19, PIK3AP1, PIR, PKHD1L1, PLD6,
PLEK, PLP2, PLXNB2, PNO1, PNOC, PNP, PPARGC1B, PPP1R18, PPP6R1, PPRC1, PRKCD, PTK2, PTPRCAP, PUM3, QPCT, RAB33A, RABEPK, RAC2, RALGPS2, RCBTB2, RELL2, RGS16, RHEX, RHOBTB2, RPF2,
SASH3, SCNN1G, SDF2L1, SEC62, SEMA4A, SERPINA9, SETBP1, SETX, SFMBT2, SFN, SH2B2, SIPA1, SIT1, SLAMF1, SLC16A14, SLC16A6, SLC2A6, SLC38A5, SLC7A7, SLCO4A1, SNHG15, SNX22, SPIB, ST6GALNAC4, STK17B,
STOM, SYNGR2, SYPL1, TAF4B, TCEAL4, TFEB, TIMM13, TIMM8A, TLCD1, TLCD3A, TLR10, TMC6, TMC8, TMCC3, TMEM138, TMEM163, TMEM200A, TMEM255A, TNF, TNFRSF17, TNFSF9, TNS3, TPM4, TRAF4, TRIP6,
TSLIG1, TTC9, TUBB2A, TULP2, UBXN8, UNC13B, UPP1, URB2, VAV1, VPREB3, WNT10A, WWC3, XYLT1, ZDHHC11, ZNF165, ZNF232, ZNF239, ZNF296, ZNF318, ZNF593, ZNF814, ZNF827, ZPBP2
